Gene list: Olanzapine_SNU-1
Species: Homo sapiens
Database: Harmonizome dataset Tahoe Therapeutics Tahoe 100M Perturbation Atlas
Description: Olanzapine perturbation in SNU-1 cell line (Tahoe Therapeutics)
Set type: drug perturbation
Association: gene-drug perturbation associations by differential expression of gene following drug perturbation
Measurement: gene expression by RNA-seq

Increased expression (100):
ERO1A, QKI, ZNF292, PABPC1, HSP90B1, KMT2E, WAC, CRIM1, NAMPT, SSBP2, RBPJ, CITED2, KDM3A, NFAT5, HELZ, TFG, GOLGA4, CCNL1, CNOT6L, HNRNPA1, ELOVL5, RNF145, TXNIP, CDC73, RPL3,
COPA, TBL1XR1, EML4, FXR1, DYRK1A, HSP90AB1, MATR3, SETD5, PPP1R15A, P4HB, EEF1A1, NUP58, ADAM9, TMSB4X, UBR5, NBAS, XPO1, PTBP2, SEC23A, PCBP2, CORO1C, USP3, EIF4B, COG6, GFPT1,
FAM13A, RLF, FBXO11, PSMD14, ARID4B, RAB18, CHD1, ARIH1, ECT2, CRY1, UBA6, UBE2D3, PPP2R2A, MLLT10, FAM168A, PPP1CB, TAC4, RYBP, PICALM, TOP2B, EEF2, PDIA3, HNRNPU, SPAG9, COPB1,
FBLN2, SPTAN1, PPP3CA, RHOA, TRERF1, MSI2, CYP51A1, CSNK1A1, GPBP1, RHEB, NCOR1, RNASE3, CSF1, RAB6A, NOP58, CASC3, PLK2, YTHDC1, KDM6A, SCAF11, SEC24A, SF3B1, ADAM17, SPRED2, HMGCS1

Decreased expression (100):
GAPDH, PTMA, TPT1, B3GALT1, RPL35A, ACTG1, RPS6, PDE4D, PDE4B, RPS8, RPL34, RPLP2, RPS19, RPL37A, RPL12, RPS3, RPL9, RPL31, RPLP1, RPL11, RPS13, RBMS3, CPED1, EGFR, RPL26,
RPS23, EIF1, FOXP1, IMMP2L, S100A6, RPS25, TMSB10, RPL23, RPS12, RPL32, ARL4C, CCND1, NBEA, RPS29, RPL7A, RPL19, RPS27A, RPL36, GLI3, RPS24, RPLP0, RPS21, RPL37, S100A9, GBE1,
TAS2R14, RPS15, RPS16, MYL12B, SMYD3, VCL, RPL13A, RPL27, RPS17, RPS11, TTC28, INPP4B, CACNB4, EFNA5, SLC38A2, S100A10, RPL18, RPL36A, RPL30, EIF2S2, IFI16, ALDH1A2, RPL35, TXNRD1, ENOX1,
RACK1, RPS14, MT2A, PFN1, RPL7, PRELID2, RPL5, EIF4G3, LPP, FAF1, RPL38, RPL17-C18orf32, RPL28, PRDX2, SMC4, DIAPH2, UBA52, NPAS2, CRPPA, ENO2, GPHN, AGAP1, CD55, UQCRB, RPL10A
